Organism: Homo sapiens
Source: Harmonizome dataset Tahoe Therapeutics Tahoe 100M Perturbation Atlas
Set type: drug perturbation
Association: gene-drug perturbation associations by differential expression of gene following drug perturbation
Measurement: gene expression by RNA-seq

Increased expression (100):
- OSMR (oncostatin M receptor)
- CES1 (carboxylesterase 1)
- TBC1D22A (TBC1 domain family member 22A)
- LAMA4 (laminin subunit alpha 4)
- ELL2 (elongation factor for RNA polymerase II 2)
- SOD2 (superoxide dismutase 2)
- DOCK5 (dedicator of cytokinesis 5)
- SAMD4A (sterile alpha motif domain containing 4A)
- NGLY1 (N-glycanase 1)
- SLTM (SAFB like transcription modulator)
- PTGS2 (prostaglandin-endoperoxide synthase 2)
- AGO2 (argonaute RISC catalytic component 2)
- RASA2 (RAS p21 protein activator 2)
- CAMTA1 (calmodulin binding transcription activator 1)
- TMTC2 (transmembrane O-mannosyltransferase targeting cadherins 2)
- KIAA1328 (KIAA1328)
- OGA (O-GlcNAcase)
- DSCAM (DS cell adhesion molecule)
- NPC1 (NPC intracellular cholesterol transporter 1)
- RTN4 (reticulon 4)
- TMEM165 (transmembrane protein 165)
- HIVEP2 (HIVEP zinc finger 2)
- FNIP1 (folliculin interacting protein 1)
- ZBTB20 (zinc finger and BTB domain containing 20)
- ZNF638 (zinc finger protein 638)
- PTPN12 (protein tyrosine phosphatase non-receptor type 12)
- PPP6R3 (protein phosphatase 6 regulatory subunit 3)
- ZFC3H1 (zinc finger C3H1-type containing)
- WDR26 (WD repeat domain 26)
- MKI67 (marker of proliferation Ki-67)
- RUNX1 (RUNX family transcription factor 1)
- PRELID2 (PRELI domain containing 2)
- PUM2 (pumilio RNA binding family member 2)
- ATP13A3 (ATPase 13A3)
- KANSL1 (KAT8 regulatory NSL complex subunit 1)
- ARHGEF12 (Rho guanine nucleotide exchange factor 12)
- OGT (O-linked N-acetylglucosamine (GlcNAc) transferase)
- GPATCH2L (G-patch domain containing 2 like)
- LRP1B (LDL receptor related protein 1B)
- FRY (FRY microtubule binding protein)
- BMAL2 (basic helix-loop-helix ARNT like 2)
- CYP24A1 (cytochrome P450 family 24 subfamily A member 1)
- KIAA1217 (KIAA1217)
- PHC3 (polyhomeotic homolog 3)
- STRN3 (striatin 3)
- ANKRD10 (ankyrin repeat domain 10)
- USP34 (ubiquitin specific peptidase 34)
- CCNL1 (cyclin L1)
- NABP1 (nucleic acid binding protein 1)
- MON2 (MON2 regulator of endosome-to-Golgi trafficking)
- PHLDA1 (pleckstrin homology like domain family A member 1)
- ANO6 (anoctamin 6)
- DDX17 (DEAD-box helicase 17)
- PTEN (phosphatase and tensin homolog)
- RNF169 (ring finger protein 169)
- RABGEF1 (RAB guanine nucleotide exchange factor 1)
- PPFIA1 (PPFI scaffold protein A1)
- CPEB2 (cytoplasmic polyadenylation element binding protein 2)
- ITGA2 (integrin subunit alpha 2)
- ZFAND6 (zinc finger AN1-type containing 6)
- VPS13B (vacuolar protein sorting 13 homolog B)
- ADAM17 (ADAM metallopeptidase domain 17)
- TSC22D2 (TSC22 domain family member 2)
- ABI1 (abl interactor 1)
- YEATS2 (YEATS domain containing 2)
- SP3 (Sp3 transcription factor)
- FGD6 (FYVE, RhoGEF and PH domain containing 6)
- KLC1 (kinesin light chain 1)
- BCAR3 (BCAR3 adaptor protein, NSP family member)
- MYH9 (myosin heavy chain 9)
- ATP11A (ATPase phospholipid transporting 11A)
- TMEM39A (transmembrane protein 39A)
- CEP95 (centrosomal protein 95)
- CAB39 (calcium binding protein 39)
- TMF1 (TATA element modulatory factor 1)
- MYO1B (myosin IB)
- LAMC2 (laminin subunit gamma 2)
- SEPTIN10 (septin 10)
- SPRED2 (sprouty related EVH1 domain containing 2)
- LANCL2 (LanC like glutathione S-transferase 2)
- BLTP1 (bridge-like lipid transfer protein family member 1)
- SPRED1 (sprouty related EVH1 domain containing 1)
- EP300 (EP300 lysine acetyltransferase)
- EYA2 (EYA transcriptional coactivator and phosphatase 2)
- SLC35F5 (solute carrier family 35 member F5)
- METTL15 (methyltransferase 15, mitochondrial 12S rRNA N4-cytidine)
- NAPB (NSF attachment protein beta)
- RALGAPA2 (Ral GTPase activating protein catalytic subunit alpha 2)
- ZC3H11A (zinc finger CCCH-type containing 11A)
- MED13 (mediator complex subunit 13)
- LEMD3 (LEM domain containing 3)
- DTNA (dystrobrevin alpha)
- RBM26 (RNA binding motif protein 26)
- MYO6 (myosin VI)
- CYLD (CYLD lysine 63 deubiquitinase)
- MCTP1 (multiple C2 and transmembrane domain containing 1)
- SS18 (SS18 subunit of BAF chromatin remodeling complex)
- DMTF1 (cyclin D binding myb like transcription factor 1)
- LRRC8C (leucine rich repeat containing 8 VRAC subunit C)
- SENP5 (SUMO specific peptidase 5)

Decreased expression (100):
GAPDH, TMSB10, HSP90B1, PTMA, S100A10, CEACAM6, CAV1, FTL, PKM, ACTG1, ASPH, LDHA, ERO1A, TPT1, MT2A, LOC112694756, HSPA5, EGFR, RPLP1, SEC61G, ENO1, RPS3, NDRG1, KRT18, THSD4,
ANXA2, HSP90AA1, RPL35A, PABPC1, MYOF, CEACAM5, RPS6, KRT7, RPS8, RPS25, RPL37A, CST3, CXCL8, EGR1, IGFBP5, RPL34, RPS24, EIF1, RPS27A, B2M, BZW1, CCND1, RPL31, RPL19, GRAMD1B,
PTPRM, RPLP0, CALM1, RPS12, MYL12A, AKAP12, STC1, FNDC3B, RPL8, RPL12, HSP90AB1, RPL11, PDIA3, IER3, IGFBP3, IFI6, CD55, GPRC5A, RPL30, SLC38A1, S100A6, AKR1C1, P4HA1, S100P, TPM4,
ATP1B1, S100A9, RPS29, YWHAB, UBC, S100A11, P4HB, RPS23, KRT8, CAV2, SCEL, GNAS, RPL37, INTS6, HMGA1, RPL23, RNF213, FTH1, RPLP2, ARIH1, RPS17, CANX, MORF4L2, TPI1, ATF4

Gene list: Vismodegib_NCI-H1573
Vismodegib perturbation in NCI-H1573 cell line (Tahoe Therapeutics)
